Organism: Homo sapiens
Source: Harmonizome dataset CM4AI KOLF21J CRISPRi Gene Perturbation Atlas
Set type: gene perturbation
Association: gene-gene perturbation associations by differential expression of gene A following perturbation of gene B
Measurement: gene expression by RNA-seq

Increased expression (182):
TGM3, GNAT1, GUCY2F, GSG1, CXCL1, ADGB, OTUD6A, RFPL2, TRIM73, GABRA1, TUBB1, OLFM4, LILRB3, WNT16, RASSF10, NOD2, PCDHGB3, UBA7, PARP10, SLC28A2, PADI6, PPP1R3C, ADAM20, MLN, KIF12,
C5orf46, MS4A12, OR6B1, CD38, DSPP, FGF6, PLCZ1, CHRNB3, TMPRSS3, PRDM13, PROC, PGBDF, PCDHB4, PCDHB12, LTBP2, CCDC17, CLDN2, MSX1, CATSPERQ, TMEM17, OR2A12, IL6, TLR7, SLAMF9, APOBEC4,
KLRF1, KCNT1, CACNG2, MTMR11, NPIPB7, COX8C, PVRIG, PDIA2, PRICKLE4, TSPAN8, HTR6, LILRA5, GATA4, STKLD1, COL20A1, SLC6A18, HRH1, LEKR1, PLVAP, OVGP1, P2RY2, DLK2, PRG4, PGA5, ADGRG3,
ITGAM, ARL13A, SPEF1, ACOT12, FYB2, MUCL3, PCDH12, SEC14L6, IL1B, PCDHGA4, DRD4, EMP1, GABRR2, MAB21L3, CD248, APOC2, SH2D4B, ANKRD53, TPPP2, SCNN1B, UPK1B, RIIAD1, NPY2R, SCPPPQ1, FBXO15,
LRRN4, OR9H1, NMBR, NYX, CYP2D6, FLRT3, QRFP, ADGRD1, TMEM31, NR5A1, B4GALNT1, STPG3, TMEM225B, HS3ST6, NGFR, KPNA7, HSPB2, YIPF7, DMTN, DNAJC22, C9orf50, POU3F4, PSORS1C2, VTCN1, PNLIPRP2,
CYP2J2, TMEM86A, ZBED6, DMRTC1, PCDHGA9, TIGIT, DACT3, KLF2, MAP3K19, TIGD3, DGCR6, CXCR2, CXCR4, GARIN6, H2BC3, PCARE, ZNF541, EDN1, C1QTNF12, H3-5, AKR1B15, CCL25, IRAG2, ST18, LRRC19,
TGOLN2, MYLK, HCN1, ZNF334, ZSCAN31, MPHOSPH8, SORBS3, BTN2A2, TP53BP2, CEP250, CISD1, BMPR2, CDCA7, GEMIN2, CCDC200, RTL4, ERAS, SEC22A, SARNP, WFDC3, NRBF2, GNAI2, BNIP2, MATN2, CEP95,
CPNE1, SLC39A13, GOLPH3L, SRA1, FGF14, YEATS2, LIPA

Decreased expression (97):
LRRTM3, ZNF287, KLC3, RFX4, YY2, ECE2, PPP4R2, PAQR9, JMJD4, ZFTRAF1, FOXI3, PIGT, NOTCH2NLA, JAG2, KICS2, COL15A1, REM2, NGEF, CFAP100, KIF19, TEKTIP1, SGMS2, TNS2, ODAD4, C16orf86,
FHIP2B, DNAAF19, C1QTNF1, SH3TC2, ZBTB12, ELFN1, SOX7, PROKR1, HYKK, LOC124906010, DCAF12L1, NT5C1B, GPR62, COL17A1, APOB, LYG1, SLC9B1, MYO3B, DCAF12L2, PTGDS, ZNF547, IL11, TBC1D28, HSD17B8, CLIC2,
UMAD1, AMOT, SUN1, MSN, FOXM1, CCDC184, PSMB9, DCAF13, ANG, CFAP44, NFKB2, CAMSAP2, DNAJC2, CABYR, C3orf70, VIL1, ZNF284, ANKRD40, ERI1, NBEAL1, HMGCS1, RXYLT1, TSPO, PROX1, A4GALT,
N4BP2, CARD11, SEH1L, EVC, PSMD12, TMEM116, CLDN20, ATF7IP, PRH1, HIVEP2, DDX56, NT5C, MAP1A, RNF6, SEL1L, TMEM245, HUS1, CHST4, SARDH, OTOG, MAN2A2, STYK1

Gene list: CXCL12
chemokine (C-X-C motif) ligand 12. This antimicrobial gene encodes a stromal cell-derived alpha chemokine member of the intercrine family. The encoded protein functions as the ligand for the G-protein coupled receptor, chemokine (C-X-C motif) receptor 4, and plays a role in many diverse cellular functions, including embryogenesis, immune surveillance, inflammation response, tissue homeostasis, and tumor growth and metastasis. Mutations in this gene are associated with resistance to human immunodeficiency virus type 1 infections. Multiple transcript variants encoding different isoforms have been found for this gene. [provided by RefSeq, Sep 2014] (NCBI Entrez Gene Database, 6387)
